Organism: Homo sapiens
Source: Harmonizome dataset LINCS L1000 CMAP Chemical Perturbation Consensus Signatures
Set type: small molecule perturbation
Association: gene-small molecule associations by differential expression of gene following small molecule perturbation
Measurement: gene expression by L1000 assay

Increased expression (254):
CSPP1, RPP38, STIMATE, SQOR, ZER1, NT5E, LRRN2, GDF15, WIPF2, PMAIP1, GNB5, OVGP1, LNPEP, VAV3, TMCC2, PLAG1, LRRK1, GRHL2, BECN1, ZNF507, GPNMB, RUNX3, GCLC, STAP2, MYCBP2,
NKRF, DDB1, SAMD9, NUP133, PSG2, ASF1B, MAB21L4, AMBRA1, CHST4, IL15RA, CNOT6, FOXJ1, KDM5C, RSAD2, MC4R, ADNP, SPAG1, WDR26, SLC38A1, PTGS1, PPP1R10, DMD, FRMD4B, NBPF10, GM2A,
NLRP2, CDC34, RBM38, IL2RB, LAT2, C2CD2L, RNF6, KLK8, ARID3A, TAOK3, KANK1, TUBG1, LPIN2, SUGP2, CCL8, WRAP73, RNF123, MOGAT2, SETD1B, PLA2G7, CLXN, SEC24C, MAML1, ANKRD6, FEM1B,
TDRD12, CKAP5, ETS2, CXCL10, API5, ZBED2, BRWD1, NAA50, CACNA1D, NOC2L, TBC1D9B, SHANK2, RGS13, MAN2A2, LIMK2, NCOA3, NOL4, CEP350, POLRMT, FRY, TAF5L, IFIH1, ASRGL1, KHSRP, EHD3,
THOC2, TRIM66, FHOD3, ANKHD1, CCNE1, WT1, TMEM132A, SLAMF1, GATA2, STOM, BRD4, SRRM2, SLC23A2, SYT11, DEPDC5, CXCL9, FBXO46, SPIB, SCAMP5, MACROH2A1, CES3, MTDH, WNK1, TRIM33, BICRA,
RARS1, DOCK9, CCT8, HERC5, MUC16, DPP6, FBXW11, MCM4, CLDN10, GPR6, PASK, DUSP4, MRM1, FNBP1, BRD1, ASIC2, UPK3B, SLC9A8, EIF3M, HUWE1, SRSF11, ZNF281, UBE2O, CHST1, MAP2K2,
MCTP2, BAHD1, HOOK1, PIK3R4, DNAH7, IK, USP12P1, ZNF337, SLC38A2, CETN1, KMT2B, EHF, HERC1, INTS1, CSNK2A2, TRIM52, WEE1, TFDP1, CELF1, FTH1, RPUSD2, SLC27A3, PA2G4, CYRIA, ST6GALNAC5,
BAHCC1, PSG6, AKAP11, XAF1, FARP2, AP3B2, BIK, CTDP1, CHTOP, ADAP1, PDE4DIP, SMC3, RRM1, OTUD3, KCNB1, ZNF432, IPO7, UBE2J1, AP3D1, ENTREP1, OR2S2, SASH1, MFHAS1, TCEA1, SH2D2A,
DDX3X, MIA3, RESF1, PABPC1, UBE2S, RAD23A, DLGAP2, ERBB4, PCDH17, PRRC1, HECTD4, NPR1, CCT3, ATP5F1D, PLPPR2, PLEK, MRPL4, GRAMD1C, ZCCHC2, UBXN6, PAX8, PRMT2IP, MISP, CILP, APOL6,
CCR2, MMP12, SEMA4A, ANKRD27, FAM53B, ATP10A, SETDB1, ESRRA, TAF15, PLSCR1, HERC2, REN, HMGXB3, XPO7, LAMA4, TBK1, UBE2D2, GAD2, CEP170B, KIDINS220, CRYBG2, TCP11, SYPL1, MTM1, PIK3CB,
AFG3L2, KCND2, LTN1, RBBP6

Decreased expression (251):
CALML3, GLB1, ADAMTSL2, ATRAID, MFAP4, CXCL14, PDLIM1, MAP2K6, CYP20A1, CYTL1, ANG, GUF1, UBE2D4, TMEFF1, SPC25, ARHGEF40, AFF3, FCGRT, CSRP2, TIPIN, KAZALD1, SLC6A7, PCOLCE2, KCNQ2, SOX9,
SHB, CLEC3B, CHMP3, FGF3, STX2, NEUROG1, PDK1, IFNGR2, PYGO1, DNMBP, H2BC14, ZNF189, TBC1D19, SNTG2, GDNF, ATXN7L1, TPK1, GPC3, HP1BP3, AKT1, TRIOBP, RABEPK, VSX1, ATPAF2, DNASE1L1,
BDH2, COLGALT2, OGFOD1, NAGPA, METTL16, SLC13A2, HAUS4, CMA1, TIMM8A, LYRM9, ETV3, LMAN2L, PPA2, STXBP2, TRMT2B, PJA1, SLC2A6, TP53TG1, MYEF2, OR10C1, PTPRZ1, ATP6V0E2, CD302, HADHA, SDR39U1,
HIRIP3, ARHGEF5, FAM215A, GBX2, ANO10, AMELY, EMILIN2, TSPAN3, GPALPP1, IL36R, FZD7, COL13A1, LRRC20, DXO, SLC14A2, CYP7A1, KANK3, TUBB2B, GLT8D2, SCARB2, GSR, CD34, CACNA1F, KRT33A, BLVRA,
MLXIPL, C4BPB, ST8SIA2, CERS6, C12orf43, ZFHX4, NCAPG, EFCAB11, SULT2A1, DIO3, MPHOSPH8, ERCC8, CTNS, NME4, DERL2, HSD17B7, GUCY2D, NGF, COQ3, FER, KCNB2, PDPN, FCMR, HMGN5, TSPO,
LILRP2, FOXC2, SCN9A, PSMC3IP, TNMD, TAS2R10, GLB1L, FGF8, CXXC4, SSTR5, RXYLT1, NCK2, FBLN5, CRIP1, TRMT61B, PRR4, WNT1, G0S2, INTS12, DLGAP5, NREP, CFDP1, HTR7P1, TUBA1A, PCDHA5,
ELN, SUPT3H, DDAH2, HERC2P3, HOXA7, THNSL2, MAP1B, BEX1, ESPN, VPS37B, GRAP2, ASB9, STAMBP, PAX3, BACE2, PUS7L, GRTP1, ANKRD40, NEUROG2, SMAD9, APOBEC1, GRWD1, MLX, STK32B, MATN3,
SLC1A7, KLF2, GOSR2, ZKSCAN3, POLE2, RENBP, ARR3, KRT37, STAB2, MT1X, FN3KRP, RNF5, CYP2F1, TOM1L1, EMP3, FGF17, PCYT1B, MAB21L1, RBMS3, PIH1D1, DHODH, TGFB3, RIPOR1, MRPL49, TPSAB1,
CUX2, RPP30, FKBP14, TPSD1, SSBP2, HTR7, FEZ2, PHKG1, ECI2, CEP112, USP49, SIX3, NES, GZMM, DCAF17, GGCX, SPINK5, BFSP1, PCGF1, ERVMER34-1, CRYBB1, METTL22, BTNL3, ATP6V0A4, THBS3,
ARMCX6, CHEK2, PHAF1, FABP3, CCDC181, GATC, UGP2, PRDM8, GPD1, ANKRD1, HOXA5, COG7, SULT1C2, TAF1B, ZFP69B, BMP5, HTRA1, LAGE3, CRX, PKP1, ANGPTL7, RETN, HAAO, EBF2, NLGN3,
NOC3L

Gene set: BRD-K60068268
